Organism: Homo sapiens
Source: Enrichr library LINCS L1000 Chem Pert Consensus Sigs
Set type: genes differentially expressed after treatment with a drug or compound
Resource: https://maayanlab.cloud/sigcom-lincs/#/Download

Up-regulated or higher (245):
MUC16, COL1A2, WNT5A, WT1, PIK3CD, NINJ1, CLEC2B, AKR1C3, ASPH, S100A12, KRT17, CREB1, CXCL13, LGALS3BP, TSPAN4, EDNRA, NRIP1, FAM13A, SF3B3, STUB1, HSPA6, DAAM2, FCGBP, SOX17, PKM,
MARCKS, PDZK1IP1, PRTN3, COL14A1, XCL1, AMPD2, KYNU, CXCL9, KRT5, ALOX5AP, ENPP2, COL18A1, PRG2, ID1, RAB38, SETBP1, KCTD12, TP63, DUSP2, NOTCH1, CEACAM8, CP, SLC3A1, GZMB, PRPF4,
ORM1, SPATA20, CASP10, VKORC1, IL13RA2, ADGRA3, AMMECR1, VNN1, SOWAHC, HAL, MGRN1, PLA1A, CLC, KRT14, ADGRL2, GRWD1, CTSC, POLR2L, CTSG, GUCY1A1, SIRPA, METTL17, GAS2, PFKFB3, SIK1,
TNS1, PON2, AIM2, CLCA2, KLHL21, FXYD2, RUNX3, CRIM1, COL4A6, TGFB1, RBM47, NUDT15, COL4A1, TOX3, SPRY1, PLS3, CD74, JMJD6, PRSS21, GLS, RNASE1, SLC2A1, PPP1R14B, ARMCX6, CRISP3,
LIMCH1, OLFML2A, CAMP, SOCS1, MAF, ELANE, PTHLH, P2RY14, CXADR, MRPS2, KCNMB1, CTSV, MECOM, GULP1, PPP4R1, PAEP, COL21A1, PDGFD, SLPI, KAZN, ZNF787, TUBA4A, RNASE3, EHBP1, MAST4,
FERMT1, ARG1, LAD1, CTDSPL, ID4, LPCAT1, DNAJB1, GALNT14, FHOD1, COL7A1, CCND2, SERPINB2, C1GALT1, BCHE, DEFA4, HOPX, FTO, NFATC3, C3, AK4, NXT2, LGR4, NES, CCL20, NOP16,
SCML1, RRP12, DIPK1A, SCGB2A1, HABP2, KIAA0930, MAGEA6, PON3, BTBD3, DUSP7, FRZB, LCN2, POLR1E, ALDH1A1, POLR2I, PFAS, PEG10, DMD, EREG, PMM2, RRS1, IMPA2, KDM6A, ITGA6, CRYAB,
CYP4B1, BICC1, S100A9, CA12, AMIGO2, SLC75A1, RGS5, PKD2, DEFB1, HNMT, ZNF512B, RBPMS, BICD1, HPGD, MET, CES1, SELENOP, CSRP1, AZU1, RIPK4, PLAGL1, MCAM, TUFM, TFPI2, MALL,
ABCB6, MAGEA3, CSTA, DAPK1, LY75, MMP8, AKR1B1, BPI, NXN, SULT1C2, RNF167, TRIM28, CD200, SPINK1, LAPTM4B, COL4A5, TLE1, HLF, TCN1, INAVA, MBP, ITIH5, KDR, PUF60, LPAR6,
KLK5, MEST, OSBPL10, SULT1A1, CD40, TRIM2, CLTC, IGSF3, KANK1, S100A8, WFDC2, GNG11, GPI, IGF1, IDO1, SFRP1, ITGA3, PPP1R3C, MGAM, AKR1B10

Down-regulated or lower (241):
ABCC5, ABHD2, ACAA1, ACAA2, ACTA2, ADD3, ADI1, ADIRF, ADM, AEBP1, AK5, ALCAM, ALDH1A3, ALG5, ALOX5, ANXA6, APLP2, AQP4, ARL8B, ASAP2, ASNS, ATF3, ATP1B3, ATP6V1D, ATP9A,
BAALC, BCAS1, BEX1, BLM, BMP7, CASP7, CCNG1, CD163, CD44, CD55, CD9, CD99, CDC25B, CDK19, CDK7, CEACAM5, CEMIP, CEP57, CEPT1, CES3, CHGB, CHI3L1, CHI3L2, CHP1, CLDN3,
CLDN4, CLDND1, CLGN, CLIC4, CLIC5, CNTNAP2, COBL, COCH, COG2, COLEC12, CPT1A, CRABP2, CTSB, CTSK, CTSZ, CYP1B1, DHCR7, DHRS7, DLST, DNAJB9, DNAJC6, DOCK9, DSP, DTNA, EBP,
EEF1A2, EIF1B, EIF5A, ELOVL5, EMP1, ENOPH1, FABP4, FADS1, FAM171A1, FAP, FAR2, FDX1, FKBP5, GATA3, GATA6, GATC, GBP2, GCH1, GGPS1, GLO1, GNAS, GOLGA7, GOLT1B, GPA33, GPRC5A,
GREM1, GSN, GSTO1, HERPUD1, HLA-B, HLA-C, HLA-DQA1, HMGB2, HMGCR, HMGCS1, HMGN4, HMOX1, HOXC6, HSD17B11, HTATIP2, IDI1, IFI27, IFI6, IFIT1, IGFBP5, INHBA, INSIG1, IQGAP1, IRF9, IRS2,
ISG15, ISG20, JAM3, KRT20, LEF1, LRRC15, LRRN3, LXN, MAP1LC3B, MAP3K5, MAP7, MB, MCOLN1, MCUB, MGP, MICAL2, MICB, MSMO1, MT1E, MT1M, MUC2, MX1, MYB, MYO6, NBL1,
NDRG4, NEBL, NELFE, NELL2, NPY, NPY1R, NUDT11, NUSAP1, OAS1, OSBPL8, OSTF1, P2RX4, PANK3, PAPSS2, PCCA, PCDH9, PCK2, PCP4, PDCD10, PDIA3, PHF11, PHYH, PKIA, PKIG, PLA2G2A,
PLIN2, PLPBP, POSTN, PPARG, PRDX2, PSAP, PTPRD, PTPRN2, RARRES1, RBM34, RBP1, RCAN1, RELB, RETREG1, RGS10, RGS4, RHOBTB3, RNF14, RTN2, S100A10, SCD, SDCBP, SELENOT, SERPINA3, SERPINF1,
SHOX2, SLC11A2, SLC12A2, SLC1A3, SLC25A14, SLC27A2, SLC39A14, SMAP1, SORD, SPRR3, SQLE, SQSTM1, STK38, STT3A, SULF1, SYCP2, SYT1, TACC1, TAOK3, TCTN2, TF, TFF1, TFF3, TGIF1, THBS1,
THBS4, TLK2, TM7SF2, TMBIM6, TMEM158, TNNT1, TRPS1, TUBB2B, TUBB6, UCP2, VPS28, WBP1L, WSB2, XPNPEP1, XYLT1, ZIC1

Set: ZD-7155
